LJP005 MCF7 24H-WH-4-025-0.37
Homo sapiens, Enrichr library LINCS L1000 Chem Pert

Set type: genes differentially expressed after treatment with a drug or compound
Resource: https://clue.io/

Up-regulated or higher (22):
CA12, CASP10, CDH1, CXCR4, EPCAM, FBP1, FCGBP, GALNT6, GSDMB, IL1R2, KDM3A, MTUS1, PLEKHB1, PTGS1, RAP1GAP, RBM47, RFX5, SAT1, SLC2A3, SLC7A7, SULT1C2, VAMP8

Down-regulated or lower (32):
AKR1B1 ALDH1A3 C6orf62 CXCL2 DUSP2 FHL1 G0S2 GATM GGH HLA-DPA1 JPT1 KLF2 KRT10 KRT17 LOXL1 LPL MAMLD1 NPR3 OAT PIK3R1 PLAGL1 PTN RGS2 S100A2 SERPINB2
SERPINE2 SMAD3 SNAI2 SPP1 VIM ZEB2 ZFPM2
